Silenced gene: HNRNPA2B1
Species: Homo sapiens
Database: CM4AI KOLF21J CRISPRi Gene Perturbation Atlas, Harmonizome

Up-regulated genes (223):
PGAM4, CELA1, CIDEA, HNRNPA0, SMARCB1, LHX2, SDF2, LRRC74B, GALP, SEC14L1, LRRC32, OSR1, TUBB, DNAH8, SUPT7L, ITGB3, RPL11, PKD2L1, KRT86, AIP, RP1, BTG4, ISG20, NUTM2B, SMCO2,
TTLL10, PPIH, ADIRF, PTGER2, COQ6, NDST4, SMIM22, CAMSAP2, SUPT20HL1, CD8B, S100G, RNF4, PSORS1C1, OR2A1, GUCY1A1, PRDM7, UMOD, HSPB6, ANKDD1B, ZNF467, ANKRD40CL, SUMO2, CELF6, OR5P3, CBLIF,
GDPD3, ATP8B4, MAP4, AKAP14, SAMD5, PCDH8, CAMK4, SNRPD3, CD79A, ZNF843, TNFRSF17, DDC, SLC5A7, ABHD15, TMEM179, UPK3A, GPR55, OR14A2, USP26, GTSF1, SRPK3, PITX1, CDH15, AIPL1, SEM1,
ASB5, OR1L8, TNFSF18, PRKG2, CFC1, OR2L5, HAUS3, RAX, LBP, MPP4, GRIK4, LRRC37A2, FGL2, UQCC5, CMPK2, AMBN, CDCA3, C1orf74, TTBK1, CYP2F1, TP53INP2, RPL10A, LAMB4, ERMN, HNRNPA3,
CCL5, FOXA1, PSMB5, FGG, COXFA4L2, MINDY4B, DMRT2, TRPM1, ASTN1, CTNNA3, LRRC71, APOD, LCN15, TRIM63, SLC37A4, OTP, LOC124906892, TERB2, BOLL, NT5C1B, IRF5, CCDC50, SYT2, CEACAM6, C3orf22,
DUSP12, PLA2G4E, CYP2C19, SLC22A11, HOATZ, MCCC2, SYNE3, THRSP, RPL17, NRN1, DHX35, LRRC70, TM4SF19, APOB, HAMP, CCDC177, FBXO40, PPP1R42, BPIFC, C1QTNF9B, OR52N2, SLC10A5, PPP1R3G, SMPX, LRRC56,
CCL27, CDKN3, NANOGNB, P2RX2, MEIOC, PIWIL1, TUNAR, SMCO1, ZNF365, MED31, RPL10, FAM163A, OR5A1, ANXA10, TRIM60, SCGN, AGTR1, NTRK2, RIT1, ZNF764, CFAP126, CSF1, PENK, RTCA, HRH1,
MOV10L1, UBE2E3, TGM6, GRAPL, PCDHB9, LRRC38, IL11, S100A7, GRIN2C, CLIP4, OR51L1, FBXO39, UBE2L5, MYH13, CFAP47, SPTSSB, MZB1, CHRFAM7A, MUC20, C6orf163, ISL2, H2AC17, DLL3, KLK11, TSPAN19,
DDTL, SHISA8, ENTPD8, PRH2, DYM, RFWD3, CRIP1, LRRC57, LY6G6D, GOLGA6D, SIX3, C1orf141, GFRA4, SPINT4, CBLN3, CHD8, ABCB7, OR2AG1, OR2Z1, ZNF233, STK24, PLET1, TEX12
